Gene set: LJP008 A549 24H-entinostat-0.37
Species: Homo sapiens
Database: Enrichr library LINCS L1000 Chem Pert
Set type: genes differentially expressed after treatment with a drug or compound
Resource: https://clue.io/

Up-regulated or higher (15):
PTGIS, ATF3, TFPI2, CD55, PIK3C2B, SERPINE1, PDGFRA, FGFR1, NR4A1, FHL1, CYP1B1, IL1R1, CLDN3, GATA6, PLIN2

Down-regulated or lower (5):
- MARCKS (myristoylated alanine rich protein kinase C substrate)
- SERPINB5 (serpin family B member 5)
- JADE2 (jade family PHD finger 2)
- MRPS2 (mitochondrial ribosomal protein S2)
- EPHA3 (EPH receptor A3)
